Dynamic Basis Heterogeneity Escs GSE132414 1
Mus musculus, Enrichr library RNAseq Automatic GEO Signatures Mouse

Study: GSE132414
Set type: genes differentially expressed between conditions of a GEO RNA-seq study

Up-regulated or higher (250):
Stk4, Prrc2c, Sass6, Lancl2, Dync2h1, Bicd1, Fbn2, Eif3b, Nceh1, Plk1, Aspm, Ncor2, Tuba1c, Wdr33, Slc39a2, Cbx5, Lsm12, Mycbp2, Ubap2, Fem1b, Gm15515, Mapk1ip1l, Peg10, Ltn1, Wnk3,
Acaca, Hectd1, Bahcc1, Larp4, Mideas, Hnrnpll, Rad54l2, Gpatch8, Etv1, Xpo5, Lrrc8a, Xpnpep3, Xrn1, Alms1, Fam193a, Larp4b, Ubr1, Dcaf12, Atp5pb-ps, Scaf11, GM10800, Gcc2, Cdc27, Abi2, Sqle,
Stag1, Apc, Slc35e2, Chd7, Gm5575, Slc7a5, Ube3a, Huwe1, Ston2, Kdm4a, Blmh, Lbr, Rfx7, Csde1, Pkn2, Zc3hav1l, Dock10, Gcn1, Lars2, Heatr5a, Ppip5k2, Dhx8, Xpo7, Ints8, Birc6,
Cltc, Lrpprc, Ubr4, Nmt1, Pitpnb, Bptf, Rpl14-ps1, Prr12, Marchf6, Gm5539, Nup50, Cbll1, HIST1H2AP, Cox7c-ps1, Zmym4, Ddx24, AW822252, Xpo6, Pds5b, Cpsf2, Nrdc, B4galt5, Nup160, Gm11225, Rnf26,
Xpo4, Gm42715, Arhgap5, Magi3, Ankrd28, Uba6, Psmd11, Nomo1, Pip4k2b, Gemin5, Hmgcr, Samtor, Psme4, Prps1l3, Ddx6, Ppp1r16b, Dhcr24, Helz, Heatr1, Isy1, Tjp1, Mbtps2, Foxo1, Tnfrsf26, H2ac7,
Tpp2, Prpf8, Ankrd17, Dicer1, Usp34, Gm7993, Gm21596, Gm13864, H2ac12, Gopc, Ascc3, Tafa4, Dennd5b, Elp3, Bltp2, Prpf6, Dpysl2, Pde6a, Ppp2r2a, Alkbh8, Zcchc3, Top1, Rptor, Kpna3, Erc1,
Kbtbd8, Eif2s3x, Nfia, Zfp609, Pom121, Arih1, Gm9531, Nol9, Septin11, Myc, Mrtfa, Gm28036, Sf3a1, Vkorc1l1, Ldlrad3, Gm13456, Pfas, Metap2, Map2, Hnrnpul1, Ipo9, Tnrc6b, Ago2, Ptk2, Ints9,
Ripor2, Npffr1, Agap1, Spred2, Erhrt-ps, Chd4, Dock3, Gm29013, GM10718, Polr1a, Hmgcs1, Trim2, Ep400, Bms1, Cad, Cdc73, Rpl7-ps7, Ctr9, Igf2bp1, Gm5913, Trim59, Fn3krp, Cul4b, Mc1r, GM15662,
Fbl-ps2, Odc1, Cnot4, Gnl3l, Mios, Larp1, Gapvd1, Zfp507, Kmt2d, Ints1, Rere, Ube2v1, Ssh2, Lgr4, Exoc8, Arid1b, Celsr2, Clspn, Mbd5, Ferry3, Nup98, Gatad2b, Hip1, Ipo8, Sfmbt2,
Cmah, Cse1l, Usp6nl, Mfn2, Pnrc2, Kpnb1, Efl1, Ppat, Ralgapb, Ywhaz, Rps6-ps4, Gm4034, Mtcl1, Gm15427, Parg, Smarca4, Rock1, Gm10123, Virma, Ubfd1, Kif2a, Mapk4, Trim71, Fscn1, Fasn

Down-regulated or lower (250):
1810049J17Rik, 2300002M23Rik, 2410002F23Rik, Adat3, Aldh2, Ankrd10, Ankrd16, Apoe, Asah1, Atf6b, Atg4b, Atp5if1, Atp6v0b, Atp6v0d1, AU015836, Bax, Baz2b, Bbc3, Blvrb, Ccnl2, Cd68, Cerk, Cfap263, Cfp, Chchd10,
Chmp7, Cib1, Cisd1, Clcn2, Clcn6, Clk1, Cnih4, Col9a3, Cope, Copz2, Cox5b, Cox6b2, Creld2, Crlf2, Crtac1, Cstb, Ctsa, Ctsb, Czib, Dact2, Ddah2, Ddc, Dmtf1, Dnpep, Dohh,
Dolpp1, Dpysl3, Dync2i2, Ei24, Eif3f, Eif4a2, Elob, Entr1, Fabp3, Faim, Fau, Fbxl6, Fdx1, Ftl1, Ftl1-ps1, Fyb1, Rufy3, Gm10175, Gm10275, Gm10443, Gm10709, Gm11249, Gm12481, Gm13182, Gm13464,
Gm14044, Gm15710, Gm29216, Gm5921, Gm6863, Gm9625, Gm9800, Gm9843, Gstm1, Gstm2, Gsx2, H2az2, Hacd2, Hexa, Hnrnpa1, Homer3, Ifitm1, Ifitm2, Ifitm3, Igfbp2, Immp2l, Jund, Kbtbd11, Kmt5c, Laptm4b,
Lemd2, Ly6g6d, Ly6g6e, Map1lc3b, Med28, Mfge8, Mif, Mrpl28, Mrpl52, Msln, mt-Co2, Naa38, Ndufa11, Ndufa6, Ndufa7, Ndufb11, Ndufb5, Ndufb7, Ndufb9, Ndufs7, Nfkbia, Npc2, Nudt16l1, Optn, Pam16,
Patl2, Pex39, Pgghg, Pgls, Pigyl, Pim3, Pkn1, Plekhf1, Plin3, Pmf1, Pnma5, Polr2e, Polr3gl, Ppdpf, Ppia, Rabac1, Rabep2, Rack1, Rpl10a, Rpl10a-ps1, Rpl11, Rpl12, Rpl13, Rpl14, Rpl17,
Rpl18, Rpl18a, Rpl19, Rpl22, Rpl23, Rpl23a, Rpl26, Rpl27a, Rpl28, Rpl3-ps1, Rpl31, Rpl34, Rpl34-ps1, Rpl35, Rpl36, Rpl36-ps12, Rpl36a, Rpl37a, Rpl37rt, Rpl38, Rpl39, Rpl4, Rpl41, Rpl8, Rpl9,
Rplp1, Rplp2, Rpp21, Rps10, Rps12, Rps13-ps1, Rps15, Rps15a, Rps16, Rps17, Rps18, Rps18-ps5, Rps18-ps6, Rps19, Rps2-ps10, Rps2-ps13, Rps20, Rps23, Rps24, Rps25, Rps26, Rps26-ps1, Rps27a, Rps27rt, Rps28,
Rps29, Rps3, Rps3a2, Rps4x, Rps5, Rps6, Rps7-ps3, Rps8, Rps9, Rpsa, Rpsa-ps9, Rsph1, Sap30l, Scarb2, Sh3glb2, Sin3b, Slc20a1, Slc25a48, Smdt1, Sod1, Spc24, Spint2, Srp14, Ssna1, Sugp2,
Taf10, Timm10b, Tm2d3, Tmc3, Tmem192, Tmem256, Tmem35b, Tnfsf12, Tnfsf13, Tpp1, Tpt1, Tspo2, Ttc12, Txlnb, Uap1l1, Uba52rt, Ubald2, Ubb-ps, Uba52, Vax2, Yif1b, Zbtb43, Zfp414, Zfp692, Zscan18
